Gene set: Dasatinib
Species: Homo sapiens
Database: Enrichr library Proteomics Drug Atlas 2023
Set type: proteins whose abundance changes after treatment with a compound
Resource: https://www.nature.com/articles/s41587-022-01539-0

Up-regulated or higher (147):
ABHD14A, ABHD6, ADAMTS14, ADD3, ALDH2, ARG2, ARHGEF40, ASNS, ATF3, ATF6B, BCAM, CAPN5, CAT, CBR1, CCDC158, CD55, CD63, CES3, CHMP1B, CLDN3, CNTNAP3, CREG1, CRYM, CTH, CTHRC1,
CYP24A1, DAPK1, DENND5B, DEPTOR, DHRS2, DNASE2, DUSP4, ENPP5, EPN3, ERAP1, F5, FAM107B, FAM117A, FBXL2, FDFT1, FOXC1, FOXO1, FRMD6, FZD2, GALM, GATA2, GDF15, GJC1, GPT2, GREB1,
H1-0, H6PD, HBA1, HKDC1, HMCES, HMGCR, HOXB9, HSH2D, HYKK, IDH1, IDI1, IFI35, IFITM3, IGFBP3, INHBA, INPP5J, IQGAP2, IRF9, LGALS3BP, LIPH, LMTK2, MAN1A1, MAP3K1, MLLT3, MLXIPL,
MPZL2, MSRB2, MSX1, MVK, NDUFA11, NEBL, NECTIN3, NHS, NIBAN1, NIPSNAP3A, NMI, NOTCH3, NQO1, NR3C1, NR4A1, NR4A2, NRXN3, OTX1, PBXIP1, PCK2, PDCD4, PDLIM3, PGPEP1, PHGDH, PLCD1,
PLEKHA7, PREX1, PRSS8, PSAT1, PSPH, PTPRD, PTPRF, PTPRS, PTPRU, RAB27B, RASGRP2, RBL2, RNASE4, RREB1, SARDH, SAYSD1, SCD, SELENOH, SEMA3A, SEMA3B, SEMA3C, SERPINB1, SERPINE2, SLC38A10, SLC38A7,
SLC39A3, SLC43A2, SLC7A11, STAT2, SUGCT, SULT1A1, SULT1A3, SYTL1, TFPI, THSD4, TJP3, TM7SF3, TMEM135, TMEM51, TMEM59, TMEM94, TRIM2, TSPAN3, VGF, WIPI1, YPEL5, ZNF618

Down-regulated or lower (149):
- SEMG2 (semenogelin 2)
- SH3RF1 (SH3 domain containing ring finger 1)
- TOP2A (DNA topoisomerase II alpha)
- CDC123 (cell division cycle 123)
- TNFAIP1 (TNF alpha induced protein 1)
- CCNA1 (cyclin A1)
- BCL2L12 (BCL2 like 12)
- UBE2S (ubiquitin conjugating enzyme E2 S)
- PLD6 (phospholipase D family member 6)
- ZFAND5 (zinc finger AN1-type containing 5)
- CRIM1 (cysteine rich transmembrane BMP regulator 1)
- SEMA7A (semaphorin 7A (JohnMiltonHagen blood group))
- NFE2L1 (NFE2 like bZIP transcription factor 1)
- EGR1 (early growth response 1)
- UBE2C (ubiquitin conjugating enzyme E2 C)
- IQCJ-SCHIP1 (IQCJ-SCHIP1 readthrough)
- HIF1A (hypoxia inducible factor 1 subunit alpha)
- CEP55 (centrosomal protein 55)
- FAM111B (FAM111 trypsin like peptidase B)
- DNAJB6 (DnaJ heat shock protein family (Hsp40) member B6)
- AMD1 (adenosylmethionine decarboxylase 1)
- RUSC2 (RUN and SH3 domain containing 2)
- SYDE1 (synapse defective Rho GTPase activating protein 1)
- BCAR3 (BCAR3 adaptor protein, NSP family member)
- CCNA2 (cyclin A2)
- TPX2 (TPX2 microtubule nucleation factor)
- PLK1 (polo like kinase 1)
- KLK6 (kallikrein related peptidase 6)
- PARG (poly(ADP-ribose) glycohydrolase)
- RHOBTB3 (Rho related BTB domain containing 3)
- ZRANB1 (zinc finger RANBP2-type containing 1)
- SERPINE1 (serpin family E member 1)
- ALPK3 (alpha kinase 3)
- TACSTD2 (tumor associated calcium signal transducer 2)
- LIMK1 (LIM domain kinase 1)
- CDCA2 (cell division cycle associated 2)
- ZFP36L1 (ZFP36 like 1 zinc finger CCCH-type)
- UBE2T (ubiquitin conjugating enzyme E2 T)
- APEX2 (apurinic/apyrimidinic endodeoxyribonuclease 2)
- CPA4 (carboxypeptidase A4)
- GAS6 (growth arrest specific 6)
- MICA (MHC class I polypeptide-related sequence A)
- NAV2 (neuron navigator 2)
- VDR (vitamin D receptor)
- PIMREG (PICALM interacting mitotic regulator)
- GEM (GTP binding protein overexpressed in skeletal muscle)
- FAM171A1 (family with sequence similarity 171 member A1)
- RND3 (Rho family GTPase 3)
- SLC5A6 (solute carrier family 5 member 6)
- HPCAL4 (hippocalcin like 4)
- CRTC2 (CREB regulated transcription coactivator 2)
- GTSE1 (G2 and S-phase expressed 1)
- SUV39H1 (SUV39H1 histone lysine methyltransferase)
- ZNF484 (zinc finger protein 484)
- SNAPC1 (small nuclear RNA activating complex polypeptide 1)
- TRIB1 (tribbles pseudokinase 1)
- SEMG1 (semenogelin 1)
- RAD54B (RAD54 homolog B)
- CTNNAL1 (catenin alpha like 1)
- TMEM219 (transmembrane protein 219)
- PDE7A (phosphodiesterase 7A)
- HMGXB3 (HMG-box containing 3)
- UGCG (UDP-glucose ceramide glucosyltransferase)
- ANLN (anillin, actin binding protein)
- KIF2C (kinesin family member 2C)
- EMP3 (epithelial membrane protein 3 (MAM blood group))
- LCORL (ligand dependent nuclear receptor corepressor like)
- CCNB1 (cyclin B1)
- F2RL1 (F2R like trypsin receptor 1)
- SLC20A1 (solute carrier family 20 member 1)
- CDC25B (cell division cycle 25B)
- ITGB2 (integrin subunit beta 2)
- KCTD5 (potassium channel tetramerization domain containing 5)
- CDCA4 (cell division cycle associated 4)
- ZC3H6 (zinc finger CCCH-type containing 6)
- CCNB2 (cyclin B2)
- ADGRF1 (adhesion G protein-coupled receptor F1)
- RRM2 (ribonucleotide reductase regulatory subunit M2)
- IFFO2 (intermediate filament family orphan 2)
- PDSS1 (decaprenyl diphosphate synthase subunit 1)
- GAS2L3 (growth arrest specific 2 like 3)
- CDC20 (cell division cycle 20)
- ZUP1 (zinc finger containing ubiquitin peptidase 1)
- MYC (MYC proto-oncogene, bHLH transcription factor)
- RELT (RELT TNF receptor)
- TRIM14 (tripartite motif containing 14)
- LRRC58 (leucine rich repeat containing 58)
- CDCA8 (cell division cycle associated 8)
- NAV3 (neuron navigator 3)
- ZXDC (ZXD family zinc finger C)
- WNT16 (Wnt family member 16)
- PTTG1 (PTTG1 regulator of sister chromatid separation, securin)
- BDNF (brain derived neurotrophic factor)
- MLPH (melanophilin)
- KIF20B (kinesin family member 20B)
- UCK2 (uridine-cytidine kinase 2)
- WSB2 (WD repeat and SOCS box containing 2)
- BUB1 (BUB1 mitotic checkpoint serine/threonine kinase)
- SMTN (smoothelin)
- SACK1D (scaffolding CK1 anchoring protein D)
- ARID3B (AT-rich interaction domain 3B)
- KIF1B (kinesin family member 1B)
- KIF20A (kinesin family member 20A)
- DDN (dendrin)
- SYTL3 (synaptotagmin like 3)
- ARHGAP29 (Rho GTPase activating protein 29)
- DUSP7 (dual specificity phosphatase 7)
- LAMB3 (laminin subunit beta 3)
- KPNA2 (karyopherin subunit alpha 2)
- MOSPD1 (motile sperm domain containing 1)
- SMAD3 (SMAD family member 3)
- YAF2 (YY1 associated factor 2)
- BRF2 (BRF2 general transcription factor IIIB subunit)
- LRR1 (leucine rich repeat protein 1)
- AURKB (aurora kinase B)
- PES1 (pescadillo ribosomal biogenesis factor 1)
- MICAL2 (microtubule associated monooxygenase, calponin and LIM domain containing 2)
- EREG (epiregulin)
- SFXN5 (sideroflexin 5)
- KLHL21 (kelch like family member 21)
- TIAM2 (TIAM Rac1 associated GEF 2)
- PLEKHH2 (pleckstrin homology, MyTH4 and FERM domain containing H2)
- KCTD17 (potassium channel tetramerization domain containing 17)
- AURKA (aurora kinase A)
- TEC (tec protein tyrosine kinase)
- PER1 (period circadian regulator 1)
- NOCT (nocturnin)
- PBX3 (PBX homeobox 3)
- PANK3 (pantothenate kinase 3)
- FBXO41 (F-box protein 41)
- IRX4 (iroquois homeobox 4)
- SAT2 (spermidine/spermine N1-acetyltransferase family member 2)
- ZFP36 (ZFP36 zinc finger CCCH-type)
- PRC1 (protein regulator of cytokinesis 1)
- FOSL1 (FOS like 1, AP-1 transcription factor subunit)
- YRDC (yrdC N6-threonylcarbamoyltransferase domain containing)
- SH3RF2 (SH3 domain containing ring finger 2)
- KIF22 (kinesin family member 22)
- JUNB (JunB proto-oncogene, AP-1 transcription factor subunit)
- TNFRSF12A (TNF receptor superfamily member 12A)
- PRELID3B (PRELI domain containing 3B)
- VIM (vimentin)
- TTLL4 (tubulin tyrosine ligase like 4)
- MAFF (MAF bZIP transcription factor F)
- AXL (AXL receptor tyrosine kinase)
- SHCBP1 (SHC binding and spindle associated 1)
- F3 (coagulation factor III, tissue factor)
- ODC1 (ornithine decarboxylase 1)
- AEN (apoptosis enhancing nuclease)
